PPP1R16A
Homo sapiens, CM4AI KOLF21J CRISPRi Gene Perturbation Atlas, Harmonizome

Up-regulated genes (218):
AADACL3, ACCSL, ACOX2, ACTL10, ADTRP, AGAP5, AKNAD1, ALDH3A1, AMIGO1, ANKRD22, ANKRD30A, ASCL3, AZU1, BNC1, BPIFB1, C14orf132, C19orf12, C2CD2L, C2CD4A, C3orf85, CA10, CA14, CCDC70, CD28, CFAP299,
CFAP61, CFAP97D2, CHRM4, CLDN14, CLEC19A, COG7, COMMD6, COX7A1, CPD, CRIM1, CRTAP, CRY1, CRYBB2, CRYBB3, CXCL2, CYP2C19, DCT, DDX53, DMP1, DNAJC5B, DUSP13B, ECHS1, EFHC2, EOMES, ERVK3-1,
EXOC3L4, FAM107B, FAM135B, FBXO40, FDXACB1, FNIP1, FOXA2, FOXD1, FOXO3B, FYTTD1, GAD2, GAL3ST2, GALT, GATA1, GBP2, GBX2, GDF7, GJB1, GLB1L3, GLYAT, GNA15, GOLGA8J, GOLGA8Q, GOT2, GPBAR1,
GPR179, GRXCR1, GRXCR2, HCST, HLA-DQA1, HLX, HNRNPC, HNRNPDL, HSPA6, HSPB7, IGIP, IL1R1, IL9R, IRF1, ITGA5, IZUMO3, IZUMO4, KANSL3, KCNA6, KCNJ9, KIF12, KLHDC8B, KLHL1, LGI1, LILRB3,
LIPJ, LIX1, LOC124906010, LORICRIN, LRIT2, LRRC25, LRRC37A, LRRC42, LRRC61, LRTM3, MAEA, MAJIN, MBD3L3, MBOAT4, MICOS10, MR1, MRPS2, MTNR1B, MYLK2, MYO1A, MYO7B, NANOS2, NAT16, NECTIN2, NGB,
NKPD1, NKX6-2, NMD3, NOTUM, NPIPA3, NPIPA8, NR2F2, NXN, OLFM4, OR2L2, OR3A3, OR52A5, OXGR1, P2RX1, PAFAH1B2, PCDHB1, PDCD2, PGR, PLB1, PLOD2, PM20D1, POFUT4, PPP1R3A, PRODH2, PROZ,
PRPH, PRSS21, PRX, RAB37, RAB44, RANGAP1, RFPL3, RFX6, RGSL1, RIPOR3, RNASE11, RNF133, RNF167, ROM1, RRH, RS1, RSPO3, S100A9, SAMD11, SCARF2, SCN10A, SEC14L3, SECTM1, SERPINB11, SESN2,
SFTPB, SH2D1B, SLC10A6, SLC11A1, SLC12A3, SLC35G5, SLC39A1, SLC8B1, SMIM17, SMIM32, SNRPB, SPANXB1, SPATA31C1, SSTR5, STX11, SUV39H1, TAS2R46, TFPI, TG, THTPA, TMEM212, TMIGD3, TMPPE, TNFSF8, TPI1,
TRIM60, TRIM77, TRPC5OS, TSSK4, TTC12, TTC24, TTC6, TTC9B, TXLNB, UBASH3A, USP45, VWA3B, WNT10A, ZBED6, ZNF132, ZNF404, ZNF721, ZPBP
